Set: estradiol (E2)_mouse_uterine tissue_GSE61921_ligand:289
Species: Mus musculus
Database: Enrichr library Ligand Perturbations from GEO
Study: GSE61921
Set type: genes differentially expressed after treatment with a ligand
Resource: http://www.ncbi.nlm.nih.gov/geo/

Up-regulated or higher (392):
Nhp2, Cox14, Mtch1, Snrpf, Ndufb7, H2ac20, Calr, Ly6c2, Gpi1, Atp5mf, Tuba4a, Anp32b, Plet1, Paox, Mcm5, Ndufa13, Col6a4, Ltf, Pdia6, Mif, Chchd1, Krt6b, Prmt1, Sdhd, Suclg1,
Igfbp7, Fbl, P4hb, Lgals1, Sdhb, Rpl28, Cox17, Golm1, Raly, Surf4, Srgn, Rpl15, Arpc1b, Krt6a, Tuba3a, Timm13, Manf, Ybx1, C3, Ddost, Ndufa1, G6pdx, Nucleolin, Hnrnpab, Atp1a1,
Pcna, Ahsa1, Mcm3, Uqcrc2, Birc5, Hddc2, Ndufv1, Smdt1, Mrps16, Lgals3bp, Mrps28, Cox5a, Mrpl12, Hspa5, Hsp90aa1, Anxa1, Fdps, H2aj, Atp5po, Col6a1, Tubb2a, Ssrp1, Ostc, Psma2, H2ax,
Cldn7, Vdac3, H1f10, Swi5, Rpl39, Etfb, Cotl1, Sh3bgrl3, Banf1, Dctpp1, Snrpg, Ceacam2, Rnpep, Tbcb, Cct7, Aldh1a2, Gale, Rpl41, Hmgn2, Plac8, Psma1, Sprr2f, Naa38, Tmem119, Tkt,
Ly6d, Cct5, Sparc, Tuba1b, Ddx39a, Klf4, Pgk1, Ctsh, Ranbp1, Rpl22l1, Erp29, Txn1, Edf1, Col1a2, Hsp90b1, Tnni2, Rbbp7, Mydgf, Krt13, Eif3b, Mdh2, Pdap1, Rcn3, Pkp1, Ndufb2,
Ckmt1, Srm, Gng5, Pcp4, Uqcr11, Eif3l, Mrpl33, Ubc, Gsto1, Gm13777, Mrpl20, 3000002C10Rik, Kpna2, Krt18, Eef1b2, Ldlr, Krt19, Selenof, Cd34, Oaz1, H3f3a, Ndufb8, Prdx1, Ngfr, Tmed3,
Morf4l2, Psmb5, Gmnn, Lum, Plac9, Atp5mc3, Slc39a4, Cox8a, Myl6, Ppp1ca, Hmgn1, Hsp90ab1, Ckb, Creld2, Cks1b, Uqcrh, Sqle, Rpn2, Hmga1, Rps27l, Ppp1r14b, Rcc2, Sec61b, Ndufb11, Lypd3,
Lsm4, Col3a1, Anxa8, Uqcrq, Lars2, Clic1, Anpep, Sem1, Gpx1, Ccnb2, Ndufb4, Serpinh1, Ssr4, Ezr, Atp5mc1, Bst2, Tuba1c, Sec61a1, Krt10, Slc35b1, Atp5pf, Coa3, Ebp, Rbm3, Krt7,
Eif4h, Cfb, Ca2, Grn, Ube2s, Atp5f1e, Hnrnpa3, Atp5mk, Cct2, Pcolce, Avpi1, Aurkaip1, Atp5f1c, Cct8, Rab5if, Cacybp, Ifitm3, Cdc20, Nomo1, Urah, Tuba1a, Cox6c, Clu, Krt16, Tmed10,
Uqcr10, Uqcrc1, Rpn1, Eif5a, Fmc1, Gcat, Anapc13, Aldoa, Actr3, Ndufa9, Atp5f1b, Dnajb11, Sec61g, Eif4a1, Tubb5, Psmb6, Nme2, Psma5, Rpl35, Padi1, Sprr1a, Ftl1, Park7, Thyn1, Lsr,
Calm2, Cbr2, Eef1g, S100a14, Msmo1, Pomp, Chchd2, Cs, Cox5b, Hspa8, Cops6, Mcm6, Rps2, Ndufa5, Ndufb6, Slc25a5, Myl9, Ndufs6, Tpm2, Spink5, Hspe1, Clca1, Atf5, Hspd1, Krt8,
Bspry, Scd2, Htra1, Alyref, Fkbp10, Tspan1, Tmsb4x, Psma7, Tgm2, Psmb3, Tagln2, Pgam1, Ramp3, Hmgcs1, Nenf, Odc1, Slc39a7, Cdc37, Ndufc2, Txnrd1, Rps26, Ran, Phb2, Atp5f1a, Cox6a1,
Nedd8, Ppa1, Prxl2a, Actg1, Cox7b, Rnf128, Mal2, Gps1, Anxa2, Pgcka1, Cnn1, Psmb4, Krt5, Hmgb2, Plp2, Prdx2, Atp5pd, Ptms, Tuba-rs1, Sod2, Uqcc2, Krt17, Alpl, Stmn1, Col1a1,
Atp5mc2, Erh, Polr2l, Mrfap1, Lmna, Dio2, Actc1, Rpl36al, Tpm4, S100a6, Vdac1, Pepd, Dbi, Phlda3, Krt15, Cdk5r2, Cd63, Ufc1, Ap1s1, Tmed9, Erg28, C1qbp, Rplp0, H2ac10, Ubl4a,
Taldo1, Rpl11, Dhcr24, H2ac1, Rnaseh2c, Cd24a, Nme1, Wdr1, Dnajc19, Elob, Txndc17, Incenp, Pycard, Gm9757, Cyc1, Hint1, Coxfa4, Rasl2-9, S100a10, Romo1, Ppib, H2az1, Actg2, Ckap4, Ndufb9,
Wfdc2, Slc25a4, Cycs, Col6a2, Rpl7a, Serf2, Perp, Dynll1, Krt14, Psmd3, Tufm, Mrpl14, Acta2, Ldha, Crip1, Pdia3, Pcbp1

Down-regulated or lower (208):
Chaserr, Smim48, 6720475J19Rik, Abhd4, Acbd4, Akap12, Angptl4, Apoe, Aqp1, Arhgef25, Brd2, Btg1, Grcc10, C1s1, Cavin2, Ccdc80, Ccdc85b, CCL21C, Ccn2, Cdkn1c, Cebpd, Cfd, Cfh, Cirbp, Clasrp,
Cldn5, Cnn3, Cox7a2l, Cpe, Csrp1, Cst3, Cxcl12, Cys1, D10Bwg1070e, Dbp, Dcn, Ddx17, Ddx5, Dusp26, Echdc2, Eef1a1, Eef1d, Eeig2, Efemp1, Eif3h, Eif4a2, Fam193b, Fau, Fbln1, Fermt2,
Fhl1, Fth1, Fxyd6, Gabarapl1, Galnt15, Gas5, Gata2, Gdpd3, Zfp975, Gm6548, Gm6607, Gprasp2, Gsn, Gstm1, Gstm3, H2-D1, H2-K1, H2-Q2, H2-Q4, H2-Q5, H2-Q7, H2-T23, H3f3b, Haus4, Hdac5,
Hnrnph1, Hspa1a, Hspb1, Ifitm1, Igfbp6, Il6st, Inmt, Irf2bp2, Itgb5, Itm2b, Jund, Kank3, Kcnj8, Laptm4a, Ldhb, Lims2, Lmod1, Ltbp4, Luc7l3, Lzts2, Maf1, Malat1, Map1lc3b, Mapk8ip3, Matn2,
Meis2, Mfge8, Mgp, Mgrn1, Mt2, Nbl1, Ndrg1, Ndrg2, Neat1, Nfkbia, Numa1, Pacsin3, Pagr1a, Palld, Pamr1, Pbxip1, Pcmtd1, Pdlim3, Pdxk, Pdzrn3, Penk, Plekho1, Plekhs1, Plpp3, Ppp1cb,
Ppp3ca, Prelp, Prnp, Psap, Pura, Rabac1, Rarres2, Rbm5, Rdm1, Rgma, Rgs2, Rnase4, Rpl10, Rpl12, Rpl13, Rpl17, Rpl18a, Rpl19, Rpl22, Rpl23, Rpl23a, Rpl26, Rpl30, Rpl37a, Rpl38,
Rpl5, Rpl7, Rpl9, Rplp1, Rps11, Rps13, Rps14, Rps16, Rps18, Rps19, Rps20, Rps21, Rps23, Rps24, Rps27, Rps28, Rps29, Rps3, Rps3a1, Rps4x, Rps5, Rps6, Rps7, Rps8, Rsrp1,
Selenbp1, Selenbp2, Selenop, Serinc1, Serinc3, Serping1, Sfrp2, Sgce, Slc6a6, Snrnp70, Son, Sorbs1, Sparcl1, Sqstm1, Srrm2, Sun2, Tbx3, Tgfbi, Timp2, Timp3, Tm4sf1, Tmem158, Tpt1, Tsc22d3, Txnip,
Uba52, Use1, Wtip, Zbtb4, Zc3h11a, Zfp36l1, Zfp503, Zyx
